Silenced gene: COL9A3
Species: Homo sapiens
Database: CM4AI KOLF21J CRISPRi Gene Perturbation Atlas, Harmonizome

Up-regulated genes (193):
PTPRN, OXT, ASB4, IER5L, DNAJC22, PCDHA7, OR2L5, PLVAP, CX3CL1, S100A5, LAMB4, FXYD3, RBM20, TARM1, TDO2, DSPP, ARMCX5-GPRASP2, H2BC15, ODAD2, NLRP5, SCNN1B, ABCA6, IRF5, TTC24, DPPA2,
MUC13, ANKRD62, GBP5, SLC22A9, MYOM3, KCNJ15, F2, ANGPTL3, NADK, OLAH, SULT6B1, ADH6, MYZAP, METTL17, CIMIP3, HMX1, APOBR, ADAM8, PRDM9, FNDC7, MSLN, SKOR2, SLC4A2, ZC3HAV1, FGF23,
ERVV-1, FAM9B, CTAG2, ABLIM3, OR4D9, CFAP65, NCR3, CLDN34, CLRN2, OR11A1, PIAS2, SLC36A2, PLA2G4A, CPTP, FBXL8, VPS26C, RPGRIP1L, CFHR4, PARP11, CCDC83, SDSL, NPR3, OR10R2, RSPO1, SMCO1,
MRPL15, TDRD9, TIMM23, GRXCR1, ZBTB39, CASP4, PBX4, CCL5, MAGEB17, TBCCD1, DEUP1, MOG, TNRC6C, S100P, CACNG1, UTP23, GDF9, PKD2L1, SGCG, CES5A, GP2, PDIA2, TNS2, PLA2G6, NCR1,
MUC17, FNDC1, SPEGNB, GTF2A2, OR52H1, BMP3, GOLGA6L4, AQP10, ATXN1L, RNF151, LRIT3, ZFP82, SPACA3, SUPT20HL2, CD80, RAX, GAL3ST2, PIWIL2, NRGN, TOPAZ1, SAMD4A, ISM1, TRPC5OS, BOLA2, POU4F1,
NECTIN3, ACKR1, CFAP97D2, TMEM191B, FAM107A, RGS9BP, PDGFD, FABP1, ADRB2, TSPAN19, HGD, RIIAD1, SLC10A6, OC90, PLXDC1, KLHL34, FAM163A, GRN, LRRC46, SMIM32, POLQ, EHF, TNK2, DDI2, KLF8,
CCR3, SPDYE6, LCN9, ME2, FFAR4, SULT2A1, CIMAP1B, DEFB107B, METTL5, KCNIP3, GBP4, CCL17, SHCBP1L, CCNO, IRS4, DYNAP, PRDM12, ROM1, SPINT4, ARL14EPL, ARGFX, MORN5, LRRC10B, SMIM45, ZNF492,
FOXP3, CCDC166, ZNF366, HNF1A, PTH, PYHIN1, OR51B5, GATA5, KPNA7, CFAP74, C8orf48, RFPL1, ANKS1A, TEKT2, C6orf136, PCDHAC2, TBXT, HK3
